Organism: Mus musculus
Source: Enrichr library RNAseq Automatic GEO Signatures Mouse
Set type: genes differentially expressed between conditions of a GEO RNA-seq study

Up-regulated or higher (250):
Kyat3, Natd1, Fam229b, Pde9a, Pgr, Mup3, Vamp5, Ube2h, Negr1, Adamts12, Slc17a5, Msh2, Mpz, Bcat2, Cspg4, Adnp, Cadps2, Cib2, Prom2, Zkscan3, Slc6a6, Ccdc167, Dgkd, Ackr3, Fasn,
Myo1b, Psmd13, Trf, Herc1, Cuedc2, Mmd2, Myh11, Dnah11, Ube2l6, Slc12a2, Apoc4, Trrap, Slc5a7, Atp1a1, Bbs10, Map3k12, Smurf1, Ccdc6, Dusp6, Cxcl15, Tslp, Syne3, Ccdc92, Tgm2, Cped1,
2810459M11Rik, Kctd14, Megf11, Zan, Foxp3, Txnip, Sec16a, Itpka, Slc43a1, Wfdc18, Tph1, Yipf3, Frmd6, Dnah17, Gtpbp3, Aqp11, Nfkbia, Ap2a2, Kit, Cpt1a, Vps13d, Pdxdc1, Lrrc8d, Hspa2, Pccb,
Tmem141, Ift52, Mospd3, Zfp467, Scn1b, Tepsin, Prr16, Rps6kl1, Cyp2e1, Mlph, Dennd2c, Plxnb2, Colec12, Dnaja3, Fcgrt, Zfp703, Fitm2, Trim65, Cd59b, Ripply3, Sphk2, Mib1, Sfxn1, Khdrbs3, Rufy1,
Zmym5, Ndufa3, Angptl4, Isoc2a, B3gnt8, Gprc5b, Runx1, Glg1, Lcn2, Cept1, Gm2a, Pank3, Gm21970, Cds2, GM20721, Slc39a13, Nox4, Gga1, Map3k8, Vps72, Klhl9, Papss2, Wwox, Nf1, Enho,
Inppl1, Ppfibp2, Fam174a, Ybey, Akap7, Maob, Slpi, Rufy2, Slc49a4, Agfg2, Irf4, Slc35a5, Timm50, Rbp1, Scyl2, Flad1, Mme, Arsk, Prnp, Coa4, Snrnp27, GM21987, Sap30bp, Tpsb2, Cep85,
Prdx1, Pou6f1, Akap8l, Csad, Mllt10, Zfhx4, Acsl1, Cfd, Zfp101, Hexa, Bkgd, Gfod1, Slc16a2, Fmo5, Avl9, Ctc1, Gm6451, Epb41l1, Golga7b, Pcnx1, Atxn1, Ppp1r1a, Ppargc1b, Phc3, Agtpbp1,
Cr2, Nrxn3, Ndufa10, Acaa1b, Wdfy3, Hlf, Vps16, Tgoln1, Stom, Slc7a2, Slc38a6, St3gal6, Lyrm9, Itpr1, Lipe, Loxl1, Ltf, Caap1, Slc25a39, Gm4767, Pabpc4l, Tnfrsf26, Igf2r, Fos, Sgk1,
Enpep, Zmiz1, Mup18, Eng, Ppm1m, Ppp1r16a, Scamp2, Atl3, Gatd3a, Suclg2, Cog2, Pex2, Tmem120a, Rpl19, Slc7a10, Wnt5b, Tnpo1, Dennd5a, Ccdc152, Lyplal1, Eci2, Flii, Sik1, Dgcr2, Zdhhc4,
Scyl3, Igfbp5, Stk11, Synpo, Tmod1, 2610005L07Rik, Aagab, Rlf, Pisd-ps2, Nudt16l1, Osbpl9, Timm17b, Cma1, H2-Q4, Golga2, Acot13, Znrf1, Ago3, Zfp62, Ap1g2, Armc9, mt-Co1, Hid1, Hpcal1, Edrf1

Down-regulated or lower (250):
Cacnb3, Lgi4, Rnf215, Tmem51, Tmem11, Reep4, Cyb5r1, Pigs, Rps2-ps10, Eef2, Samd5, Tmem40, Nup107, Tnnt1, Smad1, Kcnd1, Elmod3, Lrrc59, Erg, Nudt14, Dr1, Anp32b, Iws1, Tada2a, Asb8,
Xlr, Ap4b1, BC003965, Tbce, Gm5113, Prmt7, Zfp408, Zfp365, G6pdx, Ptch1, Yipf5, Tuba1b, Pou1f1, Mkks, Arid4b, Adcy1, Ran, RP23-74O12.8, Tbc1d31, Grwd1, Commd5, Mtcl2, Cdkn2b, Exoc5, Ippk,
Pip4k2a, Nars1, Ttc5, Rpl9, Rps23, Arl1, Mrpl52, Olfm1, Slc38a11, Pfdn6, Pstk, Pcnx4, Fastk, Churc1, Gm6483, Rcc1l, Gm16459, Rhog, Brd4, Polg, Cdc7, Daglb, Cct7, Lrmda, Catsperg1,
Slc25a46, Ndufs8, Pradc1, Rpl36-ps3, Nexn, 9130401M01Rik, Bmper, Pdrg1, Hmgn2, Prep, Lbp, Wnt11, RP23-221P20.2, Vsig10, Slc25a13, Atg2b, Luc7l3, B4galnt1, Rhbdd1, Ndufb9, Ccdc34, Lamc3, Polr2e, Calhm2, Eif3l,
Mid1ip1, Fbxo45, Rragd, Ltv1, Rusc1, Yif1b, Klf6, Afap1l1, Ppp4r4, Dnajc17, Tmtc1, Zfyve26, Sirt5, Pkia, Slx1b, H2ax, Gm20716, Adamts5, Adamts1, Ttf2, Gja1, Zbtb33, Nudt4, Pole, Tfe3, Msh6,
Gm4540, Kiss1r, Slc25a19, Samd10, Tubb4b, Ppil1, Rpl15, Mtmr4, Kcna5, Mrps7, Teddm1b, Snap29, Lrrc39, Lrrc7, Cyp2r1, Prr11, Usp18, Tmpo, Ppp1r3c, Taf5l, Brwd1, Crlf2, Med23, Rpp40, Gm17509,
Usf2, Mb21d2, Tmem204, Hspe1, H1f2, Chmp6, B3galnt1, Cbll1, Polr3e, Aspa, H2aj, Vav2, Rpgrip1, Gm14917, Tpm1, Tcf15, Ubald1, Ssr4, Ccn1, Madd, Tuba1a, Fkbp14, Eva1b, Sf3b5, LHFP,
Actl6a, Lrrc2, Ccdc117, Sv2c, Arih2, Flacc1, Farsa, Npnt, Tti1, Hnrnpu, Mrps23, Zfp993, Piga, Zfp362, Cep104, Mnmip1, Phgdh, Actr5, Nmb, Lysmd4, Ilk, Cacng4, Plekha7, Cdca7, Dcaf12,
Mc2r, P2rx7, Gng13, Ubr1, Tubb2a, Arl8a, Slc12a4, Mgp, Grpel2, Apaf1, Rpl8, Procr, Notch4, Hspa8, Ghdc, Rbm4, Selenow, Ywhae, Alb, Pih1d2, Kalrn, Adrm1b, Got1, AU019823, Trir,
Dut, Ganab, Psmc3, Slc31a2, Nol8, C1qtnf5, Zfpm2, Ubn1, Tyrobp, Unk, Timm29, Ints13, Perm1, Cox7a1, Scrib, Hspa14, Trmt9b, Erh, Il7, Bax, Ccnt2, Qtrt2, Ube2v2, Ovol1

Gene list: Physical Modulates Phenotype Inhibits GSE150620 1
Study: GSE150620
